Set: Cilazapril
Species: Homo sapiens
Database: Enrichr library LINCS L1000 Chem Pert Consensus Sigs
Set type: genes differentially expressed after treatment with a drug or compound
Resource: https://maayanlab.cloud/sigcom-lincs/#/Download

Up-regulated or higher (247):
ITGB2, CNIH4, MMD, IL1R1, PRPS2, HILPDA, ADGRE5, DCN, CXCL2, CDH10, LIF, GRK5, DHRS3, RPA2, EFHD1, HGF, LIMS1, RHOH, LCN2, NEDD9, OLR1, SLC2A5, CXCL3, ADA2, PDGFRB,
CLCA1, RTN2, ID1, SIRT3, COL6A3, MYL6B, IVNS1ABP, F2RL1, VAV3, CKS2, ZFP36L2, TNFSF10, ENPEP, RECK, SPA17, KCNJ15, IMPA2, UFM1, ANPEP, ENG, IFITM2, APOBEC3A, CHI3L2, OTULINL, DENND2D,
CLEC2B, CYP26B1, LGALS3BP, NOTCH3, ERLIN2, PCYOX1, GATC, VPREB1, RPS25, SMAGP, MFHAS1, SLC16A1, CKLF, CXCL8, MAT2B, BACH1, SLC16A4, ECI2, PTGES, PLAAT4, PRKCI, CCL20, DLK1, FKBP14, IL13RA2,
CCN5, KLF10, LIPA, ARID5B, CDC42, KLRB1, LAPTM4B, AOC1, RGCC, SHOX2, FOXG1, IGFBP5, CCNE2, NDC80, CSNK2B, BDKRB1, CHSY1, C2CD5, LY6E, MAB21L1, BAX, BNIP3L, NBPF10, DEFA6, TSPAN13,
EAPP, PDLIM2, SAMD9, PNMA2, CHRNA5, RETREG1, MYOM2, CRABP1, PIGA, ANXA4, TEAD4, HIKESHI, RCBTB2, HMGB2, EGLN3, FABP7, RNASE1, WFDC2, SPRED2, DEFA5, C3AR1, OAZ1, TMEM38B, DNTT, LMNB1,
KYNU, LTBP1, MRS2, PECR, SELENOP, TRIM22, CASP10, RNASET2, ADAM10, CLPX, HK2, SNX7, LXN, PTX3, ALOX5AP, NEK2, PCNA, RBM3, IGF2BP3, TM4SF20, RRAD, JCHAIN, PCSK5, GPR65, BDH2,
ASRGL1, GOLT1B, CCNI, PGC, ASXL2, SCGB1A1, EVI2A, SCN3A, TLK2, MAP3K7CL, COXFA4L2, RPL14, OPN3, ART3, STK17A, BAZ1A, CRLF1, DEPP1, LIMA1, LRRC17, IFITM1, CSNK1A1, CPVL, CASP1, FXYD2,
CA12, RBM7, CRYBG1, CPM, FGFR1, RASGRP1, JAM3, DCK, ARPC3, PTPN22, S100A7, GALNT6, RFC2, GTPBP8, ENC1, MAFB, DPP4, PCOLCE, PROM1, NUP160, PRPF4, POLB, TLR4, CYTIP, PSMA6,
GCH1, MME, TMPRSS3, TAF12, FBLN1, OLFM4, SLC35E3, PLK2, BIRC3, EIF1AY, DMBT1, CD99, HBB, TIPIN, KMO, KLHL7, PTGER2, IL18, IFI30, MUC5B, FAP, CCDC92, PTK2, SLC3A1, FAIM,
PLIN2, SI, KRT1, RSL1D1, ADH5, DMAC2L, CHEK1, ARHGDIB, TFPI, ADAMTS5, SDC4, ASCL1, PSPH, SLC2A3, CFD, TMEM100, HNMT, TRHDE, MMP7, IFT57, LDB2, LYRM4

Down-regulated or lower (248):
AADAC, ABAT, ABCC5, ABCF3, ABLIM1, ACAA1, ACACA, ACKR3, ACTG2, AHNAK2, AHSG, AIFM1, AKR1B1, AKR1B10, AKR1C2, ALCAM, ALDH3B2, ALDH4A1, APEH, ARHGEF18, ARPP19, ASPH, ATP6AP1, ATP6V0E2, BASP1,
BCHE, BEX4, BIK, BLNK, CA2, CADPS2, CASP2, CBX6, CCL19, CCNA1, CCND2, CCNL2, CD200, CD40, CD44, CD9, CDC42SE1, CDH19, CHI3L1, CHP1, CHRM3, CLU, CNN1, CNN3, COL15A1,
COL4A5, COL7A1, COL9A2, COLEC12, COMT, CORO1B, CPA3, CPB1, CPE, CREB3L2, CRISP3, CSF2RB, CSK, CSRP1, CXCL9, CYP2E1, DES, DKC1, DUSP3, ECHDC2, ECM1, EHD4, ENPP4, ENTPD3, EPB41L4B,
EPHX1, EPHX2, EPS8L1, ERBB2, FABP4, FAM50A, FBN2, FGF1, FJX1, FN1, FOXO1, G0S2, GABRE, GADD45A, GC, GDI1, GOLGA8A, GPNMB, GPR137B, GRB7, GREM1, GRHPR, GRIA2, GRWD1, GSN,
GSR, HACD3, HHEX, HK1, HMG20B, HMGCS2, HOOK2, HTATIP2, IFRD2, IRAK1, IRF6, IRS1, ITGAV, ITGB4, ITPKB, ITPRID2, KRT17, KRT5, KRT6A, KRT7, LAMB2, LGALS1, LONP2, LSS, LTBP3,
LUC7L3, MAF, MAGEA3, MAGEA6, MAMLD1, MAN2C1, MAP7, MAPKAPK5, MATN2, ME1, MICAL2, MICALL2, MLPH, MRPS30, MS4A1, MXI1, MXRA5, MYH11, MYO5C, MYO6, NACC2, NAV2, NCAM1, NDRG1, NR4A2,
NRCAM, NTRK2, P4HTM, PBX3, PCP4, PDE8B, PDLIM3, PDLIM4, PERP, PGAP3, PIEZO1, PIK3R1, PILRB, PIR, PLA1A, PLA2G4C, PLEKHB1, PLXNB1, PMP22, POLD2, POSTN, PPFIBP2, PRAME, PRCP, PRKCB,
PRMT1, PRSS21, PRUNE2, PSAT1, PSCA, PTH2R, PTOV1, PYGL, QDPR, RAMP1, RASA4, RBP1, RELN, REPS2, ROGDI, RPL10, RPS6KA2, RRAGD, RUNX3, S100P, SCD, SCG5, SCGB2A2, SCUBE2, SDC3,
SGK1, SIK1, SLC22A3, SMC1A, SMTN, SNCA, SNRNP70, SORBS1, SPIB, SPINT1, SPOCK1, SPRR3, SSBP2, ST3GAL5, ST6GAL1, STAP2, STEAP1, STXBP2, SYNM, TCEA2, TCF4, TCIM, TENT5A, TGFBI, THBS4,
TIAM1, TMOD1, TNC, TNIK, TPD52L1, TSC2, TSPO, TSPYL4, TTR, TUBB6, TXLNA, UBE3C, UCKL1, UGT2B15, UGT2B28, VLDLR, VTN, WASF2, WT1, WWOX, ZDHHC14, ZMYND8, ZNF589
